Set: Il10 KO mouse GSE39859 sample 1099
Species: Mus musculus
Database: Enrichr library Gene Perturbations from GEO
Study: GSE39859
Set type: genes differentially expressed after knockdown, knockout, mutation or overexpression of the named gene
Resource: http://www.ncbi.nlm.nih.gov/geo/

Up-regulated or higher (286):
0610005C13Rik, 2510042O18Rik, 5730521K06Rik, 9030425P06Rik, A930004D18Rik, AA986860, Aadac, Abcb4, Abcb6, Abcg2, Acaa1b, Acaa2, Acadvl, Acer1, Acot1, Acp6, Acsl3, Acsm3, Adamdec1, Adck5, Adh5, Adk, Adra2a, Afm, Akap12,
Akr1b7, Akr1c19, Aldh1a1, Aldh1a2, Aldh1a7, Aldh6a1, Aldob, Ang2, Ang4, Ang3, Ank, Ank3, Anxa11, Aoc1, Aqp11, Aqp8, Por, Atp1b1, Best2, Bkgd, Ca1, Ca2, Ca4, Cables1, Cavin2,
Cbr1, Cbr3, Ccdc198, Ccl6, Ccng2, Cd163, Cda, Cdkn2b, Celf6, Ces1f, Ces1g, Ces2b, Ces2c, Ces2e, Cfd, Chga, Chgb, Cidec, Cimap1b, Cipc, Clca1, Cldn8, Clps, Cmbl, Cmtm8,
Cnn1, Cox7a1, Creb3l3, Crip1, Cryl1, Ctf1, Cubn, Cyp26b1, Cyp2c55, Cyp2c66, Cyp2d26, Cyp2s1, Cyp3a13, Cyp4b1, Cyp4f14, Dbp, Dio1, Gpt, Dpep1, Dpyd, Dusp10, Ech1, Echdc3, Edn1, Egfbp2,
Ehhadh, Emp1, Enpep, Entpd5, Ephx2, Ethe1, Fa2h, Fabp2, Fabp4, Fahd1, Fam161a, Fam222a, Farp2, Fgfbp1, Fhl1, Fmo5, Fth1, Galnt15, Gbe1, Gcg, Gclc, Gm14207, Gng11, Golt1a, Gramd1b,
Grb7, Gsdmc, Gsdmc3, Gsn, Gsta1, Gsta2, Gstk1, Gstm2, Gstm3, Guca2a, H1f2, H2bc4, Hagh, Hao2, Hexim1, Hkdc1, Hoxd4, Hsd17b2, Hsd17b4, Hsdl2, Hunk, Iftap, Immp2l, Kazald1, Kbtbd11,
Rbp2, Klk1b1, Klk1b3, Klk1b4, Klk1b5, Lgals3, Lims2, Lipo1, Lmod1, Lrp12, Lrrc17, Lrrc19, Ltbp4, Maoa, Maob, Mat2a, Mcrip2, Mep1a, Mettl15, Mgat5, Mgst3, Mkx, Mpst, Mptx1, Mrgprf,
Msrb2, Muc16, Mycbpap, Myl9, Nadsyn1, Naprt, Nceh1, Neu1, Nqo1, Nxph3, Nyap1, Ociad2, Ogn, Or5w20, Paqr5, Pbld2, Pbp2, Pcdh17, Pck1, Pcp4, Pcx, Pdk4, Pdlim3, Pf4, Pgm2,
Pgrmc1, Phyh, Pla2g2c, Plcd1, Plekhg6, Plin4, Pls3, Plscr1l1, Pnpo, Prnp, Prss23, Prxl2b, Rab7b, Rasgef1b, Reg4, Rell1, Retnla, Retsat, Rfk, Rgcc, Rimkla, Rorc, S100g, Scin, Sct,
Sectm1b, Selenbp1, Selenbp2, Selenop, Serp2, Sgk1, Sgk2, Shisa2, Slc10a2, Slc16a1, Slc16a9, Slc20a1, Slc22a23, Slc22a4, Slc26a1, Slc26a3, Slc2a4, Slc30a4, Slc35e3, Slc35f5, Slc37a2, Slc3a1, Slc51a, Slc52a2, Slco2b1,
Sparcl1, Spint2, Spsb2, St3gal5, Stk25, Sult1a1, Sult1b1, Sult1c2, Sult1d1, Svip, Sycn, Thap4, Tiam2, Tinag, Tmem117, Tmem43, Tmigd1, Tmsb15l, Tmt1a2, Tmt1b, Trnp1, Trpm5, Tsc22d1, Tspan12, Tspan3,
Tst, Ttc3, Ttll6, Ugdh, Ugt2b37, Ugt2b5, Unc5b, Vdac3, Vnn1, Wfdc2, Zg16

Down-regulated or lower (314):
Marcksl1 Clec4e Pglyrp1 Pou2af1 Rnf183 Gbp2 Gtse1 Batf Fam169b Traf1 H2-Eb1 5830428M24Rik Gbp3 Spats2l Itgb7 Stom Jdp2 Insl3 Gzmb Unc5cl Fcgr1 Mx2 Tyrobp Rac2 Icos
Psme1 Gmppa Slc28a3 B3galt5 Dok2 F10 Irf8 Tnnc2 Serpina3g Pla1a Psmb8 Csf2rb2 Stra6 Plk1 Nupr1 Card14 Ocstamp Ccdc88b Pilrb1 Tgtp1 Socs3 Mkrn2os Sting1 Scart1 Klk4
Ly6f C1ra Rnase6 Wtip Slpi Ecscr Slc25a1 Oas1a H2-Q8 Oasl2 H2-Q4 Lrrc4 Trim15 Tifa Wars1 Myo1g Lgi2 Ly6c2 Ciita Traip Bst1 Mfsd2a Cd8b1 Nfkbia Mybpc2
Irgm2 Mmp10 Ldah Derl3 Ctsc Gm11545 Fcer1g Bst2 Serpina3f Plet1 Cfb Ccl17 Map4k1 Gna14 Myl7 Ncf2 Crlf2 Mif Nfkbie Ccl4 Hk2 Hp Syne4 Cd74 Chac1
Ly6d Nrros Inhbb Clec4d Foxm1 Cox6a2 C1qtnf5 Sprr2h Ido1 Clec7a Sulf1 Cebpd Reg3b S100a11 Mmp7 Cd274 Sp140l1 Fpr1 Dusp2 Serpina3m Slc25a28 Arhgap8 Acod1 Mefv Phlda1
Pdia5 S100a14 Hcls1 Mzb1 BC117090 Il18bp Socs1 Cxcl9 Ccl5 Ubd Usp18 Chil3 Stc2 Phf11a Fcmr Slc5a9 Ly6e Cxcr3 Adgrf1 Fkbp11 Batf2 Cxcl10 Nat3 Sema7a Uba7
Smox Phf11d C2cd4b Inf2 Lypd8l Ceacam10 Cfp Fcgr4 Kif20a Hvcn1 Zc3h12a Itgal Col18a1 Tmsb10 Phgdh Mmp3 Slco3a1 Plagl2 Sell Psmb9 Wfdc18 Tmem184c Pla2g2a S100a9 Psat1
C2 Adss1 Drc1 Igfbp5 Stat1 H2-D1 Treml4 Reg3a Chi3l1 Apoe Stfa3 Apol9b Ms4a6b Ctse Clca1 Igtp Ifit3 Ighg3 Cnn2 Pla2g2d Ifi47 Slc36a2 Tpx2 Lap3 Lcn2
Duox2 Cd79b Ifng Hdc Tnfaip3 Smpd5 Fxyd5 Ighg Dapk2 Mns1 Slc16a3 Egln3 Anxa8 Cxcl5 Prc1 Cxcl1 Mfap4 Marco Alpl Bcl2a1b Ccna2 Snx10 Itgb2 Tmem51 Sval1
Duoxa2 Ly6a Pimreg Wfdc17 Igf1 Il33 Ncf4 Cd8a Ifit1 Ccl2 Asns Oas1f Fads3 Trim30a Mlkl Ripk3 Cd300lf Tnfrsf1b C3 Pla2g5 Macc1 Casp4 Ltb Il1b S100a8
Or51a8 Fpr2 AW112010 Pla2g12b Prss27 Lcp2 Col1a1 H2-T10 Reg3g Il11 Retnlg Cd52 Ccl19 Ccl3 Stxbp1 Tlr6 Il12rb1 Pirb Icam1 Gadd45g H2-DMb1 Ckap4 Rtp4 Lyz1 Srgn
Bcl2l15 Iigp1 Celsr1 Gpr65 Tnfsf10 Lrg1 Cdc20 Ifitm3 Samhd1 AU020206 Tnfrsf4 Ly6c1 B2m Stat3 Nod2 Aldh1l1 Fcrla Adam8 Thy1 Gusb Ms4a10 Ada Rilpl2 Arhgdib Sp110
Capg Cd14 Clu Tmem229b Anxa1 H2ax Urah Zbp1 Cep55 Bub1 Cp Pdcd1 Nfil3 Gbp11
